PCBP3
Homo sapiens, Harmonizome dataset CM4AI KOLF21J CRISPRi Gene Perturbation Atlas

poly(rC) binding protein 3. This gene encodes a member of the KH-domain protein subfamily. Proteins of this subfamily, also referred to as alpha-CPs, bind to RNA with a specificity for C-rich pyrimidine regions. Alpha-CPs play important roles in post-transcriptional activities and have different cellular distributions. This gene's protein is found in the cytoplasm, yet it lacks the nuclear localization signals found in other subfamily members. Alternative splicing results in multiple transcript variants encoding distinct isoforms. [provided by RefSeq, Jul 2008] (NCBI Entrez Gene Database, 54039)

Set type: gene perturbation
Association: gene-gene perturbation associations by differential expression of gene A following perturbation of gene B
Measurement: gene expression by RNA-seq

Increased expression (293):
ACTL10, DGAT2L6, TM4SF1, GLYAT, PNMA5, UPB1, OSR2, SH2D6, DUSP15, GSTM5, VSTM2B, MSC, ASB12, SLC30A8, BTK, SPINK4, TMEM229B, LIPJ, RGS9BP, LBHD1, FPR3, FPR2, FAM153A, MS4A6E, SLC5A8,
SLC5A1, ZNF503, DUXA, NPPB, ADH1A, SSTR5, WNT8B, NAA11, TBATA, TAS2R19, TRPC5OS, CAPS, MYO1G, VCX, CPLX4, ETV7, CHRNB3, ITIH2, LHX6, NPIPA8, SHE, C11orf87, BIRC3, ASMT, NRROS,
ABCG5, HPGD, HCST, TMEM72, TMEM71, CD68, CPB1, PHYHIPL, CX3CR1, SGCG, CSP2, RFLNB, EIF2S3B, SPATS1, OTOS, GBP4, RAG1, DUSP9, OR2T8, C20orf202, SLC2A5, CSGALNACT1, TMPRSS3, WNT16, H1-6,
H3-5, NOTCH2NLB, PRRT1B, H3C13, GNG5B, H4C12, SHISAL2A, TMEM238L, CENPVL1, GARIN6, AJM1, G6PC1, FAM237B, SEPTIN5, OR52E5, SPATA22, RUNX3, HAPLN2, NPIPB9, C10orf67, NR1I2, CD79A, CALCA, LY6H, AGT,
DAO, TNFRSF19, NXPE1, PCDHB13, C1QL2, C1QL3, IMPG1, NDP, CCDC42, LTB, ROPN1, GDF6, TAS1R1, UTS2, S100G, PRR4, SPDYC, LECT2, C1QTNF9, ARL5C, BOLL, DGCR6, TMPPE, SLC32A1, GOLGA6C,
WFDC9, OLFML1, ADAM7, TPSB2, SPINK9, CD53, MAB21L1, NANOGNB, THTPA, HCRT, HSPB7, SPRN, CIDEA, NGFR, ERMN, TIGD2, NPPA, MRLN, TCEA3, GPR12, HSD17B13, CCDC27, DSC1, COL6A5, MOS,
NMBR, ERVV-2, CITED1, PLA2G2A, MEIS2, HLA-DMB, ADAM12, ADRA2B, OR52N5, UPK1A, LHX3, CISH, IDI2, GTF2A1L, C20orf144, CFAP47, MUC7, PRPH, LRRC19, HLA-DOB, OCM, MORN5, AGAP2, NT5C1B, ITGAM,
PDCD1, PRSS50, CARNS1, IL33, TRPM1, TRAF3IP3, ALLC, IFITM10, PSORS1C1, ZNF534, ADAM29, FRMPD1, BANF2, NKPD1, DMTN, FGF9, CCDC87, RNASE9, TMEM184A, APOA5, GPR171, CLNK, CIB3, C10orf90, A1CF,
ADAMTS20, XRN2, DLG5, TEKT3, NPHP4, B3GALT4, FBXO42, TMEM69, L3MBTL1, CEP170, WDR75, MARCHF3, EVI5, ZFAND2B, CHEK1, MIIP, CEP55, XK, C1QTNF1, PHOX2A, NDN, TRIM41, EED, DAB1, LPL,
DHX29, IK, TSKU, ELAC2, TRIQK, GNL1, HESX1, DPYSL3, ZSCAN5A, POFUT4, PDHX, RER1, CACNA1B, TRIM28, PPWD1, RIT1, LCMT1, BAG1, TMEM11, ZNF14, MTPN, KIF11, CDCP1, GEN1, MVK,
POLR3G, INPP4A, DPH5, PELP1, CAMKK1, TBC1D9B, USHBP1, PHF7, PPP1CC, PLEKHG2, VSNL1, PTGES3, TEC, PPP4C, IFT122, IRX3, TP53TG5, INKA1, CHRNB2, CSMD3, NCAN, HCLS1, FGF23, PRR15, SLC26A7,
LSMEM2, APOB, ALOX5, TAPBPL, ZNF593, PFAS, ARHGAP39, SLC35D2, GDF11, LYSMD1, SOCS4, SESN3, IRAK2, ACTR3, SPAG5, IBA57, ARF4, NMNAT2

Decreased expression (136):
CENPVL3, CDNF, L1TD1, P4HA3, NXT2, MYO18B, OXTR, SLC44A4, CCDC152, RNF19A, ERN2, LKAAEAR1, TRIM59, ATP2B2, DSCAM, BOC, LGALS7B, NPIPA2, BGN, MYO16, CRYZL2P-SEC16B, TNFSF4, PLAAT4, DRC5, CFAP100,
OPN1SW, MST1R, NUDT18, CUBN, PRODH, TACSTD2, COL7A1, PI15, REC114, PIWIL3, SLC7A14, PNPLA2, TRPV2, TRPV3, IQUB, PTGER4, ANXA1, CDC42EP3, TBC1D26, ANKRD31, GPR146, TEKT5, PEBP4, HTR1E, TMED6,
CYP2C18, OAZ3, TBX10, TGFB2, CTCF, ZNF565, TOMM20, RNF207, DPPA5, PXN, ARMCX6, PPARG, FLT1, ENO4, LNP1, MAD2L1BP, VTI1B, BUD31, SARDH, RPS6KA3, SF3B2, ZNF275, NUP50, MYH3, SOX13,
BAP1, PCSK6, TGIF2, MRPL15, RBM46, KRTDAP, ICAM1, PPIG, LDAF1, GALNT17, GTF3C2, GHRL, EFL1, SAFB2, SCN8A, CCDC33, PTRH2, GNAI2, TTLL12, DCTN5, SPIRE2, CPEB4, SNRK, RNF13, PAF1,
STPG4, MAFF, TMEM209, LGI4, LMNA, TXNL4A, ARID5A, AJUBA, SNX25, MANF, CHEK2, SHISA5, LIPT1, UPP2, ATR, IL3RA, NUDT7, PNO1, MED25, USP9X, COQ10B, QDPR, TNFRSF8, PAAF1, KLF6,
PYDC1, LARP4B, NFKB2, TUBB6, SPTSSA, ZBED1, ZNF772, SDHD, MRPL30, GALNT18, DOCK9
